Copper Regulation Hif-1 Activity GSE120523 3
Homo sapiens, Enrichr library RNAseq Automatic GEO Signatures Human

Study: GSE120523
Set type: genes differentially expressed between conditions of a GEO RNA-seq study

Up-regulated or higher (250):
AC009299.4, AC024560.3, AC141586.5, ACTA2, ACTMAP, ADAMTS18, ADAMTS6, AFF3, AGAP5, AGGF1, AL589743.1, ALOX12P2, AMY2B, ANGPT4, ANGPTL4, ANKRD1, ANKRD37, ARHGEF3, ARRDC3, ATP2C2, ATXN3, BBS10, BCAN, BHLHE40, BNIP3,
BNIP3L, BTG2, BX004987.1, C1QTNF6, C5, CAPRIN2, CARD8, CARF, CCDC136, CCDC14, CCDC18, CCDC190, CCDC191, CCDC85C, CCDC9B, CDC7, CELSR3, CEP43, CFAP44, CH17-472G23.4, CH507-9B2.1, CHAC1, CLHC1, CLK1, CLK2,
CNTRL, COA5, COL5A1, CRIPAK, CROCCP3, CTAGE7P, CXCR6, DDIT4, DDX17, DDX60L, DHFR2, DIPK2B, DISP2, DNAI4, DNASE1, DNHD1, DOC2A, DUSP1, DYNLT2, EHHADH, EIF4A2, ENO2, ERMAP, ESRP2, FAM8A1,
FBXL2, FBXW8, FLRT1, FOXL1, FYRD1, GABBR1, GABRE, GCN1, GLIPR1L2, GNRH1, GOLGA1, GOLGA8A, GPRASP1, GSAP, GTF2IP13, GTF2IP20, HECTD2, HERC2P2, HK2, HOXB6, HOXD3, HOXD4, HRH4, HSP90AA1, HSPA1A,
HSPG2, HYPK, IL18BP, INTS3, IRAK4, ITGB4, JAG1, JRKL, JUN, KCNC4, KCNJ12, KDM3A, KHDC4, KIAA0825, KIAA1755, KLHL3, KRT15, KRT8P12, KRT8P14, LAMA5, LBH, LCN10, LINC01347, LPAL2, LRP2BP,
LRRC69, LUC7L3, MBL1P, MLH3, MLKL, MNT, MST1, MTIF2, NABP1, NBPF9, NCF2, NEK6, NNAT, NOS3, NREP, OARD1, ODAD2, OGT, OMA1, OPRL1, P4HA1, PAN2, PARP16, PCNX2, PCYOX1L,
PFKFB4, PHLDB1, PLA2G6, PLCXD1, PLOD2, PNN, POLI, POLR1HASP, POTEC, POTEI, PPID, PPP1R13L, PPP1R3B, PROCA1, RAB40A, RAD52, RASSF4, RBL2, RHOU, RIMS1, RP11-111M22.2, RP11-124L9.2, RP11-174O3.3, RP11-206L10.2, RP11-295P9.13,
RP11-33O4.2, RP11-460E7.8, RP11-467J12.4, RP11-504P24.3, RP11-562I5.1, RP11-611O2.3, RP11-64D22.5, RP11-949J7.8, RP3-468K18.6, RP4-730K3.3, RSRP1, RUMY4, SEMA4B, SESN2, SHANK3, SHOX2, SIRPB2, SLC13A4, SLC16A5, SLC25A37, SLC2A1, SLC39A10, SLC5A2, SLC9A8, SLCO4A1,
SLF1, SLFNL1, SLX4IP, SSC5D, SZT2, TBC1D3B, TBC1D3I, TEP1, THAP6, THBS2, THNSL1, TLCD5, TMCC1, TMEM116, TMEM144, TMEM184A, TMEM200B, TMEM260, TNFAIP3, TPCN1, TRIM56, TRIM66, TRNT1, TSC22D3, TSSK3,
TTC14, TTLL3, UBE3B, UPF3B, USH1G, USO1, UVSSA, VAMP1, VEGFA, VMP1, WASH5P, WDR27, WDR5B, WNK4, WWC3, ZBTB37, ZCCHC9, ZDHHC11, ZFP36, ZFP62, ZMAT1, ZNF493, ZNF561, ZNF767P, ZNF789

Down-regulated or lower (250):
ZNF629, FAM167A, IRAK2, PSMC2, SAE1, EIF3L, SHPK, LANCL2, F2RL1, MT-ND2, ACAT2, TSPYL1, RRAGC, GCNT2, RNF31, SOX17, TXNRD1, FST, YEATS4, XRCC5, ARHGAP24, PPIF, THSD1, NDRG4, FAM43A,
OAT, VMA22, DDX28, DUSP14, SLC25A10, MT1X, SLC25A28, TIMP3, HMGCS1, MSRA, PTGER4, ATG13, FTH1, SLC25A13, TRIP6, GCLM, TACSTD2, EWSR1, TMEM97, ZNF71, SQSTM1, CNBP, ATAD3A, CHPF2, PANX2,
DNPEP, PARL, CCL2, PIR, SUMO2, TM4SF1, EMP1, MLLT11, HS3ST1, POLR1E, NEU1, TMEM70, CDC25C, EPHX1, MT-ATP6, HNRNPA1, TOR1A, ERH, SRXN1, UNKL, TLE4, MED27, GTF2IRD1, XRCC6, EIF3F,
TMEM98, MT-CO2, PSMD3, IMMP2L, ARL4C, SUV39H1, HMGA1, PSMD2, GSR, AP5B1, KLHL21, ALAS1, UCHL1, GATA2, TWIST2, EI24, SND1, ABHD17C, ETFA, SQLE, RFLNB, SPPL3, ATP1B1, NKX2-3, CHAF1A,
SERPINB2, KIF2C, GABARAP, UCK2, RP11-443P15.2, GLO1, AL365181.1, HACL1, DAP, CCDC97, HNRNPL, PSMD6, HMOX1, ME1, RHBDD2, IP6K1, MT-ND6, SLC6A6, MARCHF5, PCNA, FAF1, DDX47, GNG10, PGD, LSS,
MMP24OS, C19orf48P, E2F6, GABARAPL1, LMO2, PLK2, MT-ND3, CDK4, PPP3CC, SMOX, DBN1, ANXA7, SNRNP40, PLPP3, PYURF, PCDH10, ANAPC15, PSMB2, VCP, CHMP2B, CYP1A1, EXTL3, MTND1P23, AKAP8, POP1,
RAB9A, DHCR24, B4GALNT1, SMIM3, OSGIN1, ASF1B, DUSP4, CHKA, TRIM8, DAZAP2, PRMT1, MFSD2A, STX11, MT2A, ABHD4, ZNF207, MCM7, CDC25B, LRRC70, TKT, PRR13, TOMM20, PMF1, GREM1, RNF126,
DDX1, ATF5, PFDN1, HBEGF, DIMT1, MAGEA12, ZNF703, FADS2, PRKAR1B, PMM2, ZSCAN5A, H2AZ2, NSMCE2, UBE2L6, ALDH3A2, MAGED1, UTP18, TFE3, ABI3, KCNN2, SLBP, TRIM16, TRIM16L, TBXAS1, PSMC4,
FHL3, PRAG1, ORC1, MRPS2, PWP1, SREBF2, AKR1C3, RBM15B, BPGM, SMARCE1, GCLC, SFXN2, RBM3, UBC, SNX8, MT-ND1, DCUN1D5, LRRC59, FAM117A, MT1E, ACO1, UBE2D2, MAGEA2B, SLC49A4, UBB,
PELI3, C19orf47, DYNC1LI1, AMIGO2, PHF23, ARG2, ORMDL3, HSPB8, PRR29, AGFG2, KATNB1, EIF4H, CITED2, SLC25A6, AIFM2, UBE2E3, NQO1, WDR6, PIP4P1, OSER1, CHAF1B, UAP1L1, FDFT1, ACTR1A, B3GNT4
